Set: Berberine (chloride hydrate)_AsPC-1
Species: Homo sapiens
Database: Harmonizome dataset Tahoe Therapeutics Tahoe 100M Perturbation Atlas
Description: Berberine (chloride hydrate) perturbation in AsPC-1 cell line (Tahoe Therapeutics)
Set type: drug perturbation
Association: gene-drug perturbation associations by differential expression of gene following drug perturbation
Measurement: gene expression by RNA-seq

Increased expression (100):
MAP4K4, HMGA2, RASAL2, ASAP2, ARPC1B, EFNA5, PIP4K2A, PTPN12, ABTB3, PSD3, ETS1, TRIO, CHST11, GLS2, AKAP13, HIVEP2, DCBLD2, SAMD4A, HERC4, FMNL2, EGFR, SEMA3C, TGFA, ASAP1, EFNB2,
BMP6, ZSWIM6, DOCK5, MICAL2, PELI1, LAMA4, NDRG1, TSC22D2, SFPQ, NRIP1, RBMS1, GREB1L, PDLIM5, CD44, MBNL1, RAB10, TMEM164, ABL2, ARHGAP42, BCL2L1, AKAP12, BCAR3, WWC1, ROCK2, ERBIN,
ITGA2, TGM2, ATP2B1, APLP2, SON, SAMD9, TPM3, VPS13B, RAPGEF2, MSN, FER, SGMS2, RALGPS2, LAMC1, THRB, SMAD3, FLNB, CAB39, HIPK2, GIGYF2, NABP1, AHRR, NAB1, GALNT1, FBXW7,
PALM2AKAP2, RPS2, TNIK, GRAMD2B, SACK1B, TEAD1, TNFRSF21, KIAA1549L, VGLL3, B3GNT5, EXOC6B, CAPRIN2, IRS2, DUSP4, CHD1, PTPN1, ATP2B4, GDA, ARHGAP29, ZMIZ1, NRDC, MMAB, KLF5, HDAC9, GSK3B

Decreased expression (100):
TPT1 PTMA SMURF1 LAMB3 VIM IGFBP3 GAPDH TMSB10 ARPC1A BAIAP2L1 RABGEF1 LMTK2 CD55 HSP90B1 B2M FTL YWHAZ FTH1 RAB1A HSPA5 RPS13 LMO7 RPLP2 ITGB1 RPL34
RPL35A EZR DHRS9 S100A10 KLK10 EIF1 TMBIM1 UBC RPL37A RPS25 ACTG1 PTPRR RPS8 ANXA2 SQSTM1 PGK1 RPL31 TPM4 ARPC2 GCC2 SDC4 RPLP1 KDM3A RIOK3 WSB1
GNAS RPS27A HMGA1 EGR1 RPS6 FAM107B TXNRD1 RPS23 RPL7A RPS21 GOLGA4 TAX1BP1 SKAP2 IER3 ERC2 CEACAM6 MXD1 SEC31A RPL36A RPL11 ERO1A S100A6 EMP1 JMJD1C EPS8
RPL8 HLA-E RPS29 POLR2A RPS3 MYL12A MCL1 CALU RPS27 TM4SF1 MTDH SP100 UPP1 KDM5B KRT18 TMEM263 RPL26 ZNF292 GFPT1 GPRC5A ARL6IP1 RPS24 RPL19 RPL28 RPL30
